Gene set: BRD-K19724398_-666_MCF7_24.0_h_10.0_um
Species: Homo sapiens
Database: Harmonizome dataset LINCS L1000 CMAP Signatures of Differentially Expressed Genes for Small Molecules
Set type: small molecule perturbation
Association: gene-small molecule associations by differential expression of gene following small molecule perturbation
Measurement: gene expression by L1000 assay

Increased expression (142):
PDGFA IL32 NEFH MAP1LC3B APLP2 DDX3Y KLF5 RAB11FIP1 EAPP CCDC92 ATP1B1 SIK1 TBX3 SLC6A8 FHOD3 1060P11.3 CEBPA NEB CD52 SERPINB5 PRNP INHBB S100P CDKN1C BTG2
CTSL PEG10 SAT1 C1orf116 CDH3 LRPAP1 GPC1 MMP12 PHLDA2 TUBB2B ATF3 COTL1 HSPA1A PLAU MYO6 ACSL3 REEP1 PTP4A1 EPHA2 ID4 CCND2 CAPG MICAL1 OPN3 AKIRIN1
PERP BHLHE40 SERTAD2 HBEGF YPEL5 EPS8L2 TXNIP TIGAR ABCC3 PCDH9 DUSP4 KLF4 TUBB2A DUSP5 PRKCZ DKK1 EGR2 KDM6B STAT1 ME2 ZMAT3 JAG2 KRT6B FN1 SFRP1
CXCL9 CCL5 CADM1 CPM MIR22HG TIPARP PPL JAG1 DSP CYP1B1 ZFAND5 TRIM29 AQP3 MAF ITGA6 KRT17 NT5E HSPB8 NACC2 ABAT TGFBI MLLT11 RGCC IER5 IRS2
CDH1 CDC42EP3 CDH11 TUFT1 NDRG1 POSTN KCTD5 SOX9 TMEM158 HLA-DQA1 VAMP1 NCAM1 CLIC3 PTPRE GADD45A EIF1AY NEBL BMP7 CKB FABP7 CEMIP2 TGFA DUSP1 FOSL1 TF
CAV2 AREG RIOK3 GSN DST FGFR3 LGALS3 KRT7 RPS4Y1 CDKN1A PEG3 TKTL1 GSE1 EPAS1 PBX3 GATA2 CAV1

Decreased expression (146):
MRPS30 WFDC2 HSPD1 LSM2 HMMR NUP107 PRIM1 CD200 GABPB1 HAUS4 NIT2 KIF20A DUT TIMM9 ABCE1 BIRC5 MARCKS ARMCX2 CHEK2 CDKN2C MRPL12 TMPO MUC16 RFC4 SLC39A8
MCM10 AMDHD2 MCM6 TSPAN13 UBE2C NHP2 APEX1 PHGDH ARMCX6 CD34 CACYBP RUVBL1 RFC3 RGS4 PSMG1 TYMS IMPDH2 NUP85 IFI16 DHFR MELK GGCT DNAJC12 TIPIN PKIG
NOLC1 ORC5 MCM3 ELOVL6 WDR12 EPRS1 ASPM MYC LAMA4 DCK POLE2 ZWILCH TIMELESS TMEM14A MCTS1 PARP2 WDR3 TOP2A EIF4EBP1 MRPL15 SRSF7 LMNB1 DLGAP5 SCP2 CDKN3
ERLIN1 NUDT21 MTHFD1 UGCG BDH1 SPC25 CDK4 PXDN TRIP13 CXCL12 KIF2C AKR1C3 CFB MCM2 TUBB NCAPG BDH2 PBK JCHAIN PRKACB SHLD2 SPDEF PAICS XBP1 STMN1
CSE1L CA12 GINS1 TFF3 CP TMEM109 TPX2 CENPN CRYZ HPRT1 IGKV4-1 MAD2L1 NLE1 METTL1 NME1 HPF1 CDK1 ECI2 IGKC ESR1 CDC25A TMEM126B GINS2 KIF14 MGST2
NET1 NPM3 PCLAF LYPLA1 NDC1 EFCAB11 DCPH1 TCF4 RNASEH2A NBN C3 CENPA ADSL IFI44 ELP1 CCNA2 PRDX4 BST2 TARS1 EIF5A H4C11
